Gene set: FGIN-1-27
Species: Homo sapiens
Database: Enrichr library LINCS L1000 Chem Pert Consensus Sigs
Set type: genes differentially expressed after treatment with a drug or compound
Resource: https://maayanlab.cloud/sigcom-lincs/#/Download

Up-regulated or higher (241):
AACS, ACAN, ACBD3, ACOT9, ADD3, ADGRE5, ADGRG6, ADRB2, AFP, AHNAK, AHSG, AK1, ALCAM, AMIGO2, ANAPC5, ANKRD28, AOPEP, APOA1, APOA2, APOB, APOH, ARID5B, ARNT2, ASNS, ASS1,
AXL, BMP4, BST2, BUB3, CCN2, CCNB1IP1, CD59, CD9, CDC20, CDCA4, CDH1, CDH13, CDKN1B, CHIC2, CHN1, CKAP4, CNN3, COL11A1, COL21A1, COMP, CORO1C, CP, CRIP1, CRIP2, CST6,
DCT, DDX42, DENR, DGKA, DHRS2, DLK1, DMAC2L, DUSP6, DYRK1A, E2F2, EGR3, EIF2B1, ELP1, EML3, ENAH, ENC1, ENTPD4, EPB41L4B, EPS15, ERBIN, EREG, FABP1, FAM120A, FAM3C, FOSL1,
FST, G3BP1, GABRE, GALE, GALNT1, GLIPR1, GLS, GNG10, GNPTAB, GPSM2, GREM1, GSPT1, HACD1, HAPLN1, HBD, HLA-DQA1, HMGA2, HNRNPH1, HNRNPR, HOOK2, HPRT1, IARS2, ID3, IGFBP1, IL13RA2,
IMPDH2, INHBA, INPP5A, IRS1, ITGA3, ITGAV, ITGB3, ITGBL1, ITIH2, ITPR3, KDM1A, KIF20A, KPNA2, KRT18, KRT7, LAMC1, LGR4, LGR5, LIMS1, LMNA, LRIG1, LTBP2, LY75, MAGEA3, MAGEA6,
MAGED1, MAMLD1, MAPKAPK3, MBNL1, MET, MICAL2, MLXIP, MOK, MPRIP, MPZL2, MUC16, MYBL1, MYH10, MYH3, NAV2, NCK2, NEDD4, NEK2, NFIB, NKX2-1, NMNAT2, NMT2, NMU, NPTN, NR3C1,
NT5E, NTRK2, NUDT4, OAT, OSR2, OXTR, PBK, PDE4DIP, PDE8B, PDGFC, PDGFRA, PELI1, PHLDA2, PID1, PLAC8, PLCB3, PLOD2, PLPPR1, POLG2, PON3, PRPF4, PRSS12, PSD3, PTGS2, PTK2,
PXN, RAD23B, RAPGEF2, RASA1, RBM3, RFTN1, RHOBTB3, ROCK2, RPL10, RRAS2, SAMD4A, SCN3A, SERINC5, SERPINB9, SLC25A32, SLC26A3, SLC38A1, SLC43A1, SLC7A1, SLCO1B3, SMAD3, SMAD7, SMC1A, SMURF2, SNAP23,
SNAP25, SNX7, SPAG1, SPP1, STAT1, STX16, STXBP6, SUN1, SUSD5, TBC1D4, TBX3, TEX10, TFAP2C, THBS1, TIPARP, TLE1, TMX4, TNIK, TNS3, TOMM20, TOP2B, TRAF5, TRAM2, TRIM14, TSC22D2,
TSPYL5, TTC3, UBA7, UBAP2, UBE2G2, UBR7, UGP2, UXS1, VCL, VEGFC, VPS13C, WEE1, ZBED5, ZBTB18, ZEB1, ZMYM2

Down-regulated or lower (244):
CD38, SAMD9, OPN3, IRF8, ACAA2, MNDA, IFNGR1, NRCAM, GPER1, CSNK1A1, SLC12A7, OSBPL1A, KRT10, CSRP1, COXFA4L2, KRT17, C7, TCN1, BTG2, CASP2, S100B, ATP1A2, EIF5, ANXA10, ST18,
KRT81, LTF, AKR1B10, SELENOP, CFD, CFB, BBOX1, PAK1, RASSF2, NQO1, JAM2, MZB1, GPR37, LAMP3, UGCG, MS4A6A, KLK6, CEACAM6, SERPINB2, MS4A4A, TMEM176A, CTSZ, PLVAP, TNFSF10, RGS2,
NAMPT, CPVL, CA2, FEM1C, CYTIP, LGALS2, ARHGEF3, FRZB, ELANE, SPRR3, PTGER3, CXCL8, HERPUD1, KRT6A, CPE, TIMM22, S100A8, PLXDC1, FXYD6, IER5, LY86, LYVE1, MPHOSPH6, ADO, AKR1C3,
PLCG2, CRYAB, CTSG, BRD2, PI3, SLA, CRNKL1, AOC1, AKR1C2, DEFB1, CD93, AQP1, CD163, GADD45A, TGFB3, ACYP2, GALNT14, PRTN3, PCNA, PCOLCE, AKR1C1, EAF2, CLU, SPARCL1, COX17,
MSRB1, BAMBI, ALDH1A3, NXT2, IMPA2, C1QA, LAMA2, EMX2, TARP, ZIC1, NFIL3, SAR1B, FABP7, CXCL14, FAM107A, S100A7, TYMP, RNASE1, FXYD3, KEAP1, RARRES1, RNASE6, SESN1, GULP1, CRABP2,
KRT6B, PTP4A1, BCL3, ENOPH1, ATP1B2, CCR1, CRELD2, PTHLH, SLPI, SEL1L3, ABCA8, HMOX1, MAP2K6, ALOX5AP, MAFB, APOD, BACE2, ADAM28, TYROBP, F8, SLC1A3, CYBA, SPRED2, ASPA, ITGAM,
DNAJB9, SLC4A4, THBD, SELE, SPON2, RBP1, HEBP2, CST3, LPL, OLFM1, DSG3, CA12, GLUL, LPCAT1, SAMSN1, CXCL6, IRF4, DOK5, C3AR1, AQP3, FOXO4, ACKR3, DHRS9, FCGBP, FCER1G,
CD320, IFI30, S100A9, SIRPA, IGFBP5, TSPAN7, NDUFS6, TSPAN8, CALML3, TTC39A, CDH5, KRT5, FMO1, TRPM3, TNFAIP6, CTSH, SPRR1B, RRBP1, DHRS3, GATM, FABP5, RARRES2, TACSTD2, HOPX, ITPKB,
KIF5C, RGCC, KCTD12, LCN2, ATP2A3, AZU1, SLC7A8, DYRK3, PTPN7, CLEC2B, PTPRE, DNAJB2, PDZD2, GPM6B, CX3CR1, PTPRN2, CHL1, MT3, CDK2AP2, CNOT4, REG1A, PMAIP1, UCHL1, SNRNP25, ABHD4,
ACKR1, HSPB8, HEY1, UBE2A, GPM6A, CXCL13, NDRG1, WDR7, HSPA6, LGALS3BP, RHOB, HSPA2, TNFAIP8, EPHX1, TYMS, KIAA0930, TENT5A, ABL1, ADA
